Silenced gene: PARS2
Species: Homo sapiens
Database: CM4AI KOLF21J CRISPRi Gene Perturbation Atlas, Harmonizome

Up-regulated genes (235):
ABCC4, ABLIM3, ACLY, ADAM12, ADH5, ADRA2A, AIRE, ALAS2, ALPK2, AMER2, ANPEP, ANXA1, APOH, APPL1, ARRDC5, ASGR2, ATP5PF, B3GALT2, BRINP2, BSND, C1orf87, C1QTNF1, C4orf46, C4orf50, C8B,
C9orf57, CA1, CALR, CAMK2A, CCNB1IP1, CCNI2, CCNK, CCR3, CD160, CELA1, CELF3, CES3, CHI3L2, CIMAP1B, CIMAP1D, COL5A3, COPRS, COQ2, CPA1, CPB2, CPSF4L, CSMD3, CST11, CXCL11, CXCR4,
CYP26B1, CYP2J2, DAW1, DBI, DEFB109B, DEPP1, DLG5, DLGAP2, DLX4, DMP1, DMRTC1, DSG3, DYNAP, DYNC2LI1, EBI3, EBPL, EDN3, EEF1A1, ESYT2, EZH1, F11, FAM43B, FBXO10, FIBCD1, FNIP2,
FTL, GAB1, GALNT9, GCM2, GDF6, GIPC2, GJA4, GLT6D1, GON4L, GPR52, GRAPL, GUCY2F, HAS1, HCAR1, HSD17B2, ICAM3, ID1, IGSF5, IL11, IMP4, KCNA6, KCND3, KCNF1, KCNH1, KCNRG,
KCNU1, KLK5, LHX1, LIMS3, LITAFD, LRRC31, LRRIQ4, MAGED4, MCTS2, MGARP, MISP3, MS4A6E, MUSK, MYADML2, MYEOV, MYH13, MYL1, MYOCOS, NADK2, NOTCH2NLC, NUP85, NUPR1, NXPE3, OASL, ODAM,
OR1L1, OR1R1, OR2A1, OR2A7, OR56A1, OXGR1, P2RX1, PABPC1L2B, PAIP2B, PAX7, PCDH12, PCDHAC1, PCDHAC2, PCDHB1, PDZK1IP1, PENK, PFDN5, PFKFB1, PGAM4, PHF14, PIGS, PLCXD3, PLEKHG7, PMM1, POTEE,
POU2F2, POU5F1, PRM1, PRRT4, PRSS21, PRSS36, PSMB2, PTGS2, PXDC1, RAD21, RBMXL2, RELN, RGS11, RIIAD1, RIN1, RLN3, RORC, RPL10, RPL3, RPL7A, RPL8, RPS13, RPS2, RPS4X, RPS5,
RPSA2, RTL5, RUFY4, S100A2, SCRG1, SERPINI2, SFTPB, SH3TC1, SHC4, SLC10A6, SLC17A8, SLC22A24, SLC23A3, SLC25A45, SLC26A4, SLC43A1, SLC9A4, SLCO1C1, SMCO1, SNX27, SPINK6, SPMIP10, SPRR2F, SSBP1, ST6GALNAC1,
STMND1, SUN3, SYT5, SYTL5, TAGLN, TAS2R13, TBC1D28, TCN1, TDRD9, THRSP, TIGD3, TLR4, TMEM270, TMEM31, TMEM40, TMTC2, TNFRSF9, TNFSF13, TRIM21, TTPA, TUBA1A, TUBE1, UGP2, UNC13C, USHBP1,
UTS2, VIT, VWA7, VWC2L, WNT10B, WNT16, WNT4, ZAR1, ZFP92, ZNF436
